Organism: Homo sapiens
Source: Enrichr library L1000 Kinase and GPCR Perturbations
Set type: genes differentially expressed after knockdown, knockout, mutation or overexpression of the named gene
Resource: https://clue.io/

Up-regulated or higher (300):
ABL1, ACSBG1, ACTA2, ACVRL1, ADAM22, ADAM30, ADAM3A, ADAMTS1, ADH1B, ADO, ADRA1B, AGGF1, AIRE, AKAP5, ALAS1, AMELX, AP4E1, APBB2, APEX1, AQP7, ARHGAP28, ARHGEF38, ASH1L, ATG5, AVPR1A,
AVPR2, AZIN1, B3GALT1, B3GALT2, B9D1, BCL2A1, BCO1, BCORL1, BET1L, BFSP1, BLNK, BMI1, BMP4, BRF1, BTRC, C3orf36, CALCOCO1, CALY, CASP2, CCAR2, CCDC71, CCL22, CDC14A, CDH9, CDK17,
CEACAM21, CH25H, CHAT, CHD2, CHD5, CHRNA1, CHRNB4, CPLANE2, CTAGE11P, CYLC2, CYP2U1, DAB1, DAGLA, DELEC1, DENND2D, DIAPH2-AS1, DLGAP2, DNALI1, DOC2B, DOK3, DOT1L, DRC11, DSCR4, DUSP21, DYRK1B,
ECM1, ELOA2, ENTREP2, EPB41L5, EPHA3, ERICH1, ERO1B, FAM153A, FARP2, FAS, FBP1, FBXW10B, FBXW12, FCGR1A, FGF16, FGFR2, FLJ11292, FLJ13224, FLJ42627, FOXF2, FOXI1, FRMD4B, FSHR, GAD2, GDF11,
GDNF, GPR3, GRID2, GRIK3, GRINA, GRM5, GSTA3, H2AC14, H2BC14, H2BC7, H3C12, H3C6, HBBP1, HCRTR2, HLA-DOA, HMGB3P1, HNRNPH1, HOXA4, HOXA5, HOXB5, HRK, HSF1, HSPA4, HYOU1, IFNA14,
IFNA5, IFNGR2, IFT140, IGHM, IGKV1-5, IKZF3, IL12A, IMP4, ITGB3, ITIH2, KCNQ3, KDM6B, KHDC1L, KIF5A, KIR2DL1, KIR3DL1, KLHL4, KLRA1P, KNL1, KRT32, LAMA3, LANCL1, LARP7, LDLRAD4, LGALS13,
LGI1, LHCGR, LINC00652, LINC01587, LMAN2, LOC100287387, LOC100287483, LOC79999, LRRC23, LRRC31, LTN1, MAP2K1, MAP2K5, MAPK9, MARCHF2, MARF1, MASP1, MBTD1, MCM3, MEF2D, MIR622, MOGAT2, MRPL41, MTRF1L, MYCNOS,
MYO1D, MYOZ3, NAALAD2, NAG18, NCDN, NCS1, NEUROD6, NIPAL2, NPY6RP, NRIP2, NSUN7, NUP50, NUP85, OR10H2, OR11A1, OR2C1, OR2J2, OR2J3, OR2W1, OR3A3, OR7C1, P2RX5, P2RY4, PATJ, PBXIP1,
PCDHA6, PCDHGA1, PCSK5, PDCD4, PDE12, PDE6A, PDP1, PDZD7, PFKFB4, PHF14, PIGL, PLAC4, PLCH1, PLSCR2, PNP, PPARA, PPP4R4, PRAME, PRDM12, PRG3, PRKCQ, PROS1, PRR15L, PSD3, PYHIN1,
RAD54B, RALGPS1, RALGPS2, RAP2A, RBM26, RBM41, RFPL3, RHEB, RNF17, ROGDI, S1PR5, SAYSD1, SCN11A, SEC14L5, SELENOW, SERPINA3, SERTAD3, SHMT1, SIRT3, SLC5A4, SLC7A10, SLC9A3, SMG7-AS1, SMIM2, SNX13,
SOCS2, SOX12, SP3P, SPATA1, SPOCK3, SSTR4, STAB2, STMN4, SUMO4, SWAP70, TACR1, TAF15, TAS2R3, TAS2R8, TCP10L3, TDRD12, TEAD4, TEP1, TEX15, TFAP4, THOC1, TMEM144, TOX4, TRADD, TRIM10,
TRIM13, TRIM2, TRIM48, TSPAN2, TTC22, TUT4, UBA5, UBE2J1, UPF2, USP29, VAMP1, VHL, VPS13A, VTN, WDR7, WFDC8, WNT1, WNT16, ZBTB20, ZBTB44, ZIC4, ZNF355P, ZNF471, ZNF79, ZXDB

Down-regulated or lower (300):
GPATCH1, TIMM8A, CDC45, AAR2, ZBTB7C, UBE3B, SNX17, TIMELESS, TJAP1, DDX18, CLIP1, ATP12A, IFT88, ODF1, AP5S1, HACD3, RAPGEF1, ALLC, CCDC7, GEMIN4, HSPA8, MUL1, RPS4X, KLHL1, ZNF197,
FKRP, WWC2, RNF126P1, SPX, COG2, RNF8, ZNF236, TNS2, RXRB, FAAH, RHO, ZBTB48, VSX1, HMGXB3, LRRC41, NELFA, XPNPEP1, DNM2, EFCAB6, PCYT1A, GJB3, PIGO, CYB561, RNF216, CXCL11,
PDCD1, PRR16, ARMCX4, SERBP1, VPS33A, HPSE, MUS81, GCH1, SIN3B, CHRNA2, TNR, RPL17, MIIP, ESPN, SUV39H1, SSNA1, TAF6L, SPACA1, C5, KCNQ4, NPDC1, PRM2, DNAJB12, CTNS, FASLG,
SLC39A9, INSL6, KYAT1, UTP14A, FOXL1, NRF1, TNP1, MAPK1IP1L, TRPM1, ZFP64, PIK3C3, WNT8B, CNPY2, ZNF142, ITPK1, MTHFD1, SLC2A8, OPA1, NAGPA, USP10, CZIB, TRRAP, TUBD1, COMMD4, PPP2R3C,
ASXL1, RBL1, LMBR1L, TMEM80, TMEM50A, CEP85, AMELY, ZNF276, UBOX5, JADE1, ERGIC3, GBX1, MFN1, PTCD1, RFX2, POU2F2, PSG11, PLOD1, TSPY1, PBRM1, KRT85, RPL10, PSORS1C2, GFRA2, CDK3,
NUDCD3, METTL18, GDAP2, SLC1A3, IRS4, PLEKHH3, TTC13, CLCN7, CD160, DUT, KDM4B, BORCS6, FHL3, TCL6, MON2, TPRKB, GPX3, MYD88, SCN9A, AGFG2, NPR2, GPR50, SH2B1, SLC25A17, RNF10,
MAGEB4, ZNF783, RPRM, CFB, ZFYVE16, SETD3, SLC41A3, CCDC9, LHX5, TENM4, ZCWPW1, XRCC1, ETV7, CST8, PLCB2, ELAC1, RBM14, LBR, BORCS8, KLHL29, LRP4, ARIH2, POLR2B, PTPN11, YBX2,
IL36A, TATDN2, LYN, SMC1A, NPEPL1, CYB561D2, BLM, RPA3, FAAP100, NR0B1, WDR19, GPR137, POLR1G, ART4, SH3BGR, CNOT9, CAPN15, TTC27, GIT1, TYW1, NOS3, PIAS1, GPR45, MSH6, SNRPD3,
SUZ12P1, PRDM16, LYRM1, CFAP410, POU3F4, NAT8B, CYTH1, SAMD9, FBRS, RPL23AP53, SSB, TEDAR, MAP7D3, TRAV8-3, NR2F6, SCARA3, TIMM9, PICK1, MMP17, DLL3, FTL, ZBTB24, FNBP4, LRRC8B, BTBD3,
ARTN, ALDOAP2, ZIM2, ANGEL2, CD40LG, UBXN6, ARAF, SIGMAR1, SRSF2, SPAG8, DSPP, RAB30, GFRA3, NAA80, MUC8, LOC284244, ZNF271P, FGF17, ZBTB17, ZMYND11, ATF7IP2, NNT, GADD45G, GRM1, MAGEL2,
BRMS1, RAD23A, PCDHB13, LRP10, PADI1, CYTH3, TEDC2, LMTK2, SNRPD1, MAPKAPK5, GNAT3, ADPRH, HAAO, ARL1, NOX5, TIAM1, TRANK1, TNFAIP1, IL37, FRMD8, NOL4, POMT2, PIP4K2B, MFAP3, OTOF,
STAG3L4, SELP, MTMR1, KIF25, NOP16, SREBF2, SPAST, TAS2R7, ACAD10, B4GALT4, SCNN1D, TPCN1, ABCE1, ENTPD2, ENTPD7, TMEM151B, DBR1, OCRL, HOXD9, MAK16, TIMM44, PSMA7, NSUN3, CD300C, AMN

Gene list: MYLK2 knockdown 96h PC3
